Organism: Homo sapiens
Source: Enrichr library LINCS L1000 Chem Pert
Set type: genes differentially expressed after treatment with a drug or compound
Resource: https://clue.io/

Up-regulated or higher (21):
ADK, PTK2B, BAHD1, BCR, CTTN, SEC22B, ARHGEF7, BBX, CD6, CCNC, DDX49, BCL7A, CREM, ATP5MG, APOE, ATF4, UBE2J1, ADGRB1, ZNF821, CLCNKB, NTRK2

Down-regulated or lower (39):
- ARHGAP19 (Rho GTPase activating protein 19)
- ARHGAP22 (Rho GTPase activating protein 22)
- ATP1B1 (ATPase Na+/K+ transporting subunit beta 1)
- BTF3P11 (basic transcription factor 3 pseudogene 11)
- COPS7B (COP9 signalosome subunit 7B)
- CRYGB (crystallin gamma B)
- CTSL (cathepsin L)
- DDX31 (DEAD-box helicase 31)
- DTNA (dystrobrevin alpha)
- DYNC1LI2 (dynein cytoplasmic 1 light intermediate chain 2)
- ECPAS (Ecm29 proteasome adaptor and scaffold)
- ETF1 (eukaryotic translation termination factor 1)
- ETS1 (ETS proto-oncogene 1, transcription factor)
- GABPB1 (GA binding protein transcription factor subunit beta 1)
- HAVCR1 (hepatitis A virus cellular receptor 1)
- HMOX1 (heme oxygenase 1)
- HNF4A (hepatocyte nuclear factor 4 alpha)
- HNRNPA3 (heterogeneous nuclear ribonucleoprotein A3)
- IGF2R (insulin like growth factor 2 receptor)
- IGFALS (insulin like growth factor binding protein acid labile subunit)
- IL16 (interleukin 16)
- IL22RA1 (interleukin 22 receptor subunit alpha 1)
- JAG2 (jagged canonical Notch ligand 2)
- KLHL26 (kelch like family member 26)
- MPZL1 (myelin protein zero like 1)
- MTCL1 (microtubule crosslinking factor 1)
- NTRK2 (neurotrophic receptor tyrosine kinase 2)
- PHKA1 (phosphorylase kinase regulatory subunit alpha 1)
- PLEKHH3 (pleckstrin homology, MyTH4 and FERM domain containing H3)
- PPFIBP2 (PPFIB scaffold protein 2)
- PPIA (peptidylprolyl isomerase A)
- PPP1CA (protein phosphatase 1 catalytic subunit alpha)
- PPP6R1 (protein phosphatase 6 regulatory subunit 1)
- RELB (RELB proto-oncogene, NF-kB subunit)
- SLC27A3 (solute carrier family 27 member 3)
- SNHG32 (small nucleolar RNA host gene 32)
- TAF4 (TATA-box binding protein associated factor 4)
- TAOK2 (TAO kinase 2)
- USP15 (ubiquitin specific peptidase 15)

Gene set: CPC020 HT29 6H-BRD-K75430629-10.0
